Set: 36 Trimethylation Reader Connects GSE51261 1
Species: Homo sapiens
Database: Enrichr library RNAseq Automatic GEO Signatures Human
Study: GSE51261
Set type: genes differentially expressed between conditions of a GEO RNA-seq study

Up-regulated or higher (250):
ACAT1, ACKR3, ACO2, ACOT2, ACTL8, ACTR3C, ADAMTS1, ADGRG1, ADIRF, AIG1, ALDH3B1, ALDH6A1, ALDH7A1, ALDH9A1, ALPK2, ANKRD13C-DT, ANXA4, ANXA6, AP1B1, AP2A1, AP2B1, APOBEC3C, ARF3, ARHGAP1, ARL3,
ATP5F1A, ATP5MC1, ATXN10, BABAM2, BASP1, BST2, C12orf57, C1QTNF6, CABLES2, CAPZB, CBX5, CCDC177, CCDC18, CD101, CD24, CD59, CD99L2, CDA, CDKN2C, CEBPA, CFH, CHD3, CHMP3, CHTF8, CLU,
CNNM2, COBL, COPG1, COX6C, COXFA4, CPT2, CYB561A3, DAB2, DAP, DCAF6, DDAH1, DECR1, DEMA1, DHFR, DHRS4L2, DZIP3, EIF4EBP2, EMC2, EPB41L2, ERMP1, ETFB, EXOC4, F8, FADS2, FAM111B,
FAM81A, FARS2, FGGY, FYN, GABARAP, GABRA3, GALK2, GBF1, GCAT, GINS4, GLMP, GLP2R, GMDS, GMPR2, GOT2, GSTK1, GSTM1, GSTM3, GSTM4, GSTZ1, H2BC21, HACL1, HADHA, HADHB, HDHD2,
HDLBP, HIBADH, HINT2, HIP1, HMGCL, HMGN2, HPS1, HTATIP2, HTT, IDH3G, INHA, IQGAP1, IQSEC2, JAK1, KCNIP3, KCTD20, KIAA0319L, KLHDC3, L1CAM, LACTB2, LAMA1, LAMB2, LANCL1, LATS2, LGSN,
MAGED2, MAP3K12, MAPKAP1, MCCC1, MCM4, MCM5, MGP, MGST3, MICAL2, MICOS10, MICU1, MITF, MMS19, MRAS, MSRB2, MVP, MYH10, MYLK3, NAPA, NBDY, NFATC2, NIPSNAP1, NPTX1, NTN4, OGDH,
OXCT1, P3H2, PACS1, PARVA, PC, PCSK7, PDGFRB, PDHB, PEPD, PGM1, PHKB, PHYH, PHYHD1, PI4KA, PIEZO2, PIGW, PINK1, PLK2, PMP22, POLD4, PPA2, PPIF, PPP1R7, PPP2R2B, PPP6R2,
PRDX6, PRKACA, PSKH1, PSME2, PTGR2, PTPRQ, RAB42, RAB4A, RHBDD2, RMI2, RNPEP, RPS27L, S100A13, S100A4, S1PR3, SCN8A, SDHA, SEC24C, SEC24D, SEC31A, SELENBP1, SERPINH1, SH3BGRL, SHTN1, SKA2,
SKIC8, SLC12A5, SLC39A7, SLC7A8, SLFN5, SMDT1, SMPD1, SNAP23, SNCG, SND1, SNX24, SQOR, ST3GAL3, STX5, SUCLG1, SUCLG2, TCEAL1, TCF19, TDRD9, TEF, TENT5B, TIMELESS, TK1, TLE4, TM7SF3,
TMBIM4, TMEM187, TP53, TP53I3, TPGS2, TRAFD1, TRAPPC1, TRAPPC9, TREX1, TRGC1, TRIM16, TRIM16L, UBE3B, UCP2, UQCC1, USH1C, USP11, WASF1, WASHC3, WIPI1, XPC, ZC3H7A, ZSCAN31, ZXDA, ZXDB

Down-regulated or lower (250):
A2M, ABCB10, ABITRAM, ADCK2, ADGRE2, ADGRE5, ADM2, AGT, ANG, ANKRD16, ANKRD50, ANO7, ARHGAP11A, ARRDC4, ASNS, ATP1B3, ATP6V0A2, B4GALT4, BACH1, BCS1L, BSG, C9orf72, CA9, CAPN15, CARS1,
CASP14, CATSPER1, CCDC68, CCDC71L, CCN5, CD180, CD2AP, CD44, CD46, CD68, CD83, CDC7, CDH10, CGA, CHD7, CHRNA5, CLCN2, CNNM4, COXFA4L2, CREG2, CSNK2A1, CSRNP2, CTD-2510F5.6, CTNS, CYP1A1,
DCAF17, DCTD, DENND4B, DEPP1, DIPK2A, DQX1, DUSP7, DYNC2I1, DYRK2, ECM1, EDEM1, EML1, EPHB4, EPPK1, EPS8, ERO1A, ERP44, ETV4, FBXO41, FCHO1, FGFR4, FGG, FGL1, FHL3, FIZ1,
FLVCR1, FNBP4, FOLR1, FOSL1, FRA10AC1, FXYD5, GARS1, GLI4, GNG11, GNPTAB, GOLGA6L5P, HDAC11, HES2, HES6, HEXB, HNRNPA1, HNRNPH3, HNRNPLL, HNRNPUL2, HRH1, HSPA13, ICAM1, IDS, IGSF8, IKBIP,
INPP4B, INTS6, IPMK, IRAK2, ITGA2, JAG1, JAK2, KALRN, KAT2A, KCNN4, KIF21B, KLF10, KLF6, KRT16, KRT17, LIF, LINC03040, LOC102724560, LONRF1, LONRF3, LOX, LOXL2, LRP8, LRRC8E, LYAR,
MAN2A1, MARS1, MCF2L, METRNL, MLKL, MLLT11, MPP3, MST1, MST1L, MT-ATP6, MT-CO3, MTATP6P1, MYEOV, NEFH, NPAS2, NTN3, OR2A7, P2RY11, P4HA1, P4HA2, PANK1, PAQR3, PCDH1, PDCL3, PHLDA1,
PIGL, PIK3C2A, PIK3R1, PIM2, PITPNC1, PLAC1, PLAUR, PLPP3, POGLUT2, POLR3G, PPT2, PRELID3B, PRG4, PRICKLE4, PRR5, PRSS8, PRTG, PSAT1, PTGES, PTPN2, PUS7, PXK, RAB27B, RAB3D, RAPGEF4,
RBM41, RGL2, RIN1, RLIG1, RNASET2, RNF149, RNF215, RP11-295K3.1, RP11-465B22.3, RP9P, RSAD1, S100A9, SEMA3G, SEMA4C, SERPINB3, SERPINB4, SERPING1, SERPINI1, SGCA, SH2D6, SHLD2, SHOC1, SLC16A1, SLC17A5, SLC1A5,
SLC23A2, SLC27A4, SLC39A10, SLC39A6, SLC43A3, SLC4A7, SLC6A8, SLC8B1, SLCO4A1, SNRNP48, SOWAHC, SPAST, SPRY1, SPRY2, SSR1, ST13, STK24, STS, SWAP70, TARS2, TC2N, TCOF1, TENT4A, TFRC, TGFBI,
TLE1, TMEM41B, TMEM62, TNC, TNFSF15, TPBG, TSPAN1, TTC17, TUBE1, UBE2D4, UNC119, VARS2, WASH2P, WASH5P, WASH6P, WDR27, WFDC1, XPOT, YY2, ZMYND11, ZNF276, ZNF326, ZNF532, ZNF558, ZNF692
